# LJP006 LNCAP 24H-PI-103-0.12

Organism: Homo sapiens
Source: Enrichr library LINCS L1000 Chem Pert
Set type: genes differentially expressed after treatment with a drug or compound
Resource: https://clue.io/

Up-regulated or higher (62):
ABCC1 ABCC4 ANXA4 ASRGL1 C3 CDH1 CDKN1C CILP CNDP2 COLEC12 COQ8A CST3 CTSH EPCAM ERBB4 FOLH1 FOLR1 FXR1 FZD7 HLA-C IFI27 IGF1 IGHMBP2 IRS2 LOC100505650
MAFB MAP7 MLF1 MXRA5 MYLK NEBL NPIPB3 PLEKHB1 PODXL PPL PRAME PTGIS RAB31 RALGDS RASSF2 RPL31 SAT1 SATB1 SCGB2A1 SERPINA1 SERPINF1 SFRP4 SLC15A2 SPATA20 TACSTD2
TFF3 TGM2 TM7SF2 TNFSF10 TUBA1A TXNIP VCAN WFDC2 YBX3 ZMIZ1 ZNF91 ZSCAN18

Down-regulated or lower (126):
ACAT2, AKR1B10, ANP32E, ARHGDIB, ASPM, ATAD2, BIRC5, BLNK, BMI1, BTG3, BUB1, BUB3, CA2, CCNA2, CCNB1, CCNB2, CCND2, CCNE2, CDC20, CDC25B, CDC6, CDCA3, CDCA8, CDK1, CDKN3,
CENPA, CENPE, CENPF, CENPU, CEP55, CKS1B, CLIC4, CSRP1, CXCL8, DCK, DEPDC1, DHFR, DHRS2, DLGAP5, DNAJC9, DTL, EZH2, FANCI, FEN1, FOXD1, FOXM1, GINS2, GPSM2, GTSE1, H4C3,
HJURP, HMGB2, HMMR, HOXB7, IL7R, KIF11, KIF15, KIF18B, KIF20A, KIF23, KIF4A, LMNB1, MAD2L1, MCM10, MELK, MKI67, MYBL1, MYBL2, NAT1, NCAPG, NCAPG2, NDC80, NEK2, NIBAN1, NUSAP1,
OIP5, PBK, PCLAF, PDE4B, PLK1, POLE2, PPP1R3C, PRC1, PRKCH, PSAT1, PTP4A1, PTTG1, RACGAP1, RCAN1, RFC5, RGS1, RRM2, S100P, SHCBP1, SLC1A4, SLC7A11, SLC7A5, SMC2, SMC4, SNAP25,
SPAG5, SPC25, SPINK1, STMN1, SUPV3L1, TACC3, TBX2, TGFBR2, TK1, TMPO, TNC, TOP2A, TPX2, TRIB3, TSPAN13, TTK, TYMS, UBE2C, UBE2S, UPP1, VRK1, WNT5A, YKT6, YWHAH, ZWILCH,
ZWINT
